Gene list: IM-12
Species: Homo sapiens
Database: Enrichr library LINCS L1000 Chem Pert Consensus Sigs
Set type: genes differentially expressed after treatment with a drug or compound
Resource: https://maayanlab.cloud/sigcom-lincs/#/Download

Up-regulated or higher (243):
ABCC3, ACKR3, ACTC1, ACTG2, ADCY9, ADGRE5, ADGRG2, AGL, AGT, AKAP8L, AKR1B10, ALOX5, AMZ2, ANGPTL2, ANXA6, AOX1, AQP3, ARHGEF40, ASS1, ATP8B4, BASP1, BCL2L1, BID, BIN1, BNIP3L,
BPHL, BTG1, CA2, CAP2, CARHSP1, CASP10, CAST, CBX7, CCL5, CCN2, CCNG2, CD79A, CD99, CDC20, CDC25B, CDC50A, CDKN2C, CEACAM5, CENPE, CETN2, CFB, CFD, CHN2, CITED2, CLEC11A,
CLIC3, CLIC4, CLU, COL4A5, COL4A6, COL6A1, COL6A2, COQ8A, CORO1A, CP, CPE, CPVL, CRABP2, CRIP1, CRYAB, CST1, CST4, CST7, CTDSP1, CTSC, CX3CR1, CXCL1, CXCL12, CXCL5, CXCL6,
CYBA, CYP26B1, CYP3A5, DLK1, DMXL2, DNAJB2, DUSP5, EAPP, ECHDC2, EFHD1, ENPEP, ENPP2, EPS8, ERBB2, EVL, FABP4, FABP7, FAM8A1, FBN2, FCGBP, FGB, FGF13, FGL2, FMO1, FZD2,
GAS1, GATM, GCNT3, GLUL, GMPR2, GNLY, GOLGA8H, GPATCH8, GPM6A, GPRC5B, GPRC5C, GPX3, GSTT1, GZMA, GZMH, HACD3, HBB, HCK, HDAC6, HNMT, HOMER3, HOPX, HOXC6, HSD11B1, HSPA2,
IFI27, IFITM1, IFITM3, IGBP1, IGF1R, IGFBP2, IGFBP5, IL15, IL2RB, IMPDH2, INPP5A, IRS1, ITM2C, JAK1, KCNE4, KDM5B, KLF5, KLK10, LASP1, LCK, LGALS1, LGALS4, LGR4, LITAF, LUC7L3,
MARCKS, MSRB1, MYBL1, MYRF, NBN, NCK1, NCOA2, NHERF1, NKG7, NPDC1, NPRL2, NPY1R, NTS, NUP85, OLFML2A, OSR2, PALLD, PAN2, PBX1, PCGF2, PCSK1N, PDK2, PDZK1IP1, PELI2, PHF3,
PHIP, PIK3IP1, PIM1, PLAAT3, PLAGL1, PLEKHG3, PODXL, PRF1, PRKACB, PSMD2, PUF60, PYCARD, QPRT, RAMP1, RARRES2, RASGRP1, RASSF2, RBPMS, REG1A, RETREG2, RNF167, RRS1, S100P, SAP30, SASH1,
SCUBE2, SELENBP1, SELENOP, SEPHS2, SERPINB5, SERPING1, SLC12A2, SLC24A3, SLC2A10, SNCAIP, SPARCL1, SPON2, SPSB3, SPTAN1, STK26, STON1, SULT1C2, SUV39H1, SYPL1, TCN1, TENT5A, TFF1, TGFBR3, TIMP4, TM4SF4,
TMEM176A, TMEM176B, TMT1A, TNFAIP2, TNFSF10, TNNT1, TSPAN12, TSPAN4, TUBB2A, UGP2, USP11, USP7, USP9X, WDTC1, WNT5A, ZDHHC11, ZIC1, ZNF91

Down-regulated or lower (247):
BTG3, FAM120A, NELL1, RGS4, GNAS, RGS1, PEA15, STT3A, DNAJB1, LTBP2, B4GALT1, ELN, HEY1, RBP1, STMN2, PGGHG, CST6, EPCAM, CD34, CDS1, CDCP1, S100A2, NAMPT, HACD1, TENM3,
PDE4B, VDR, PDP1, CYP51A1, PLXNA1, CDK8, PCDH9, PLS3, BCL2A1, TACSTD2, REEP5, HIRA, FZD6, POPDC3, RPS6KA2, AHR, TSPAN13, DDX21, AK1, KCNS3, HPRT1, FASTKD1, ENG, SH3TC1, GNPTAB,
IGSF3, CPB1, LAMP5, ASNS, COL5A1, ENO2, SCGB2A1, LIMCH1, RIOX2, SDC4, MARCO, MMP1, LDOC1, DEFB1, GCH1, KRT7, AKAP7, RFK, GSTP1, SMYD3, SC5D, LRRN3, DESI1, PHOX2B, ATP8A1,
GLRX2, TMEM268, NTRK2, OAT, PHACTR1, PTER, EYA1, POSTN, PRPF4, LEF1, PTPN3, LDHB, FCN3, SLC38A2, STK39, SLC25A32, KRT5, GNA11, MFAP2, PRKAR2B, NNMT, TFRC, SFTPA2, LIMS1, SRPX,
CTPS1, USP6NL, SH3BGRL3, GOLT1B, ITGBL1, HSPH1, EVI5, NMU, CD200, DNAJA1, CDH19, MOXD1, DYNLT3, LEPR, RAG1, RPL10, TM4SF1, ADGRF5, SLC31A1, INHBA, CDC42, SLC7A1, ACOT9, PRRG1, RAD23B,
DCT, CHEK1, SORBS2, DNAJA3, JMJD6, GUCY1A1, MGST3, SCNN1A, STX18, UFM1, BSPRY, TNFSF4, SHC1, AQP4, WSB2, IL13RA2, SPINT2, ATP1B3, SERPINE1, ST14, GLS2, MN1, PLCB1, TIMM17A, TIGAR,
COL11A1, CTSB, CCDC92, DFFB, NXN, GTPBP8, BGN, HAMP, NKX2-1, DLC1, THBS2, NDUFAF4, CTSZ, MANSC1, MTHFD2, PCLO, MYH10, EPB41L4B, FABP5, SIRT3, PTPRE, SLIT2, ABCG1, PRKCZ, SFTPC,
TBC1D9B, KRT14, EDNRA, EOGT, NR4A2, ID1, PRAME, REXO2, MGAT4B, CENPU, TGFBR2, EREG, LRRC8B, SFTPB, ME2, F2RL1, PPP2R5E, ZEB2, ENC1, LUM, SERINC5, TCF4, PSAT1, HINT1, MTA1,
SMAD1, GAL, BRINP2, SCGB1A1, PFDN2, MBP, CDC42EP3, GULP1, SIK1, APOC1, SNX7, PRSS8, LTBP1, NETO2, PIK3R1, QDPR, NAV2, LRRC15, TAGLN2, STRAP, GOT1, NVL, ST6GALNAC5, ENAH, MYO1B,
CYP4B1, SFTPD, SDS, ERG, RIMS3, PLPPR4, NECAP1, TNC, LOX, SLC20A1, SLC25A15, MTX2, ID3, SLC34A2, MPZL2, CSRP1, NTM, ZNF331, MTUS1, HSPA5, ATP1A1, MECOM
